Organism: Homo sapiens
Source: Enrichr library LINCS L1000 Chem Pert
Set type: genes differentially expressed after treatment with a drug or compound
Resource: https://clue.io/

Up-regulated or higher (126):
GJB3, TDRD1, ZNF783, HAVCR1, CAST, POU4F3, CLCNKB, TMEM161A, NPAS2, CLEC7A, DLD, TALDO1, PVALB, QKI, PTMA, AGR2, KRIT1, CAD, TCF12, NPRL3, NOX4, PRR14, ZNHIT3, LPCAT4, ZRSR2,
NPR2, ZNF93, YIPF1, IGHM, ALOX5AP, KCNK5, EIF5A, INPP5D, CRCT1, KDM4A, CALHM2, ZP2, TJP1, ATP2A3, POLR1HASP, PEBP1, ZSCAN16, WSB1, DYNC1LI2, DTNA, ZNF787, ADRA2A, KLK13, PPFIBP2, L1CAM,
POU4F2, ZNHIT6, STK38, HNRNPA3, NRTN, CXCR4, DTX2, INPP5K, ARHGAP12, FKBP14, ZNRF4, SOS2, KRT4, TBX10, ATP2B1, ZYX, NRXN2, ZSCAN12, ZNHIT1, KANSL2, MAP3K7, PSMD10, IL17RC, KNG1, ST8SIA3,
PTPRC, NRF1, DR1, TRAPPC6A, LMF2, COX7B, ZNF79, ZNF839, NQO2, ABCC5, ZNF84, P2RY13, TCP10L3, BICD2, COX7A2, IL13RA1, BMP3, SIRT3, IGHMBP2, TANC2, ZNHIT2, ULK2, HUNK, PPIA, NR2E3,
ZPBP, MOG, ZZEF1, KCNJ12, TM4SF1, CD80, TBC1D1, COL4A3, HUS1, CDC14A, CDC42EP4, NRG2, NPY, FASTKD5, KRT31, BAD, LILRB3, RAB11FIP2, JUN, KLF15, PPP1R7, KRT19P2, ANKRA2, ZNF83, PPIE,
AKAP13

Down-regulated or lower (71):
ABCA2, ADGRE5, ADRB2, AHNAK, AKR1C1, AMZ2, ANGPT2, AP3S2, APOC4, AQP1, ARHGAP25, ARPC2, ASGR2, ASRGL1, ATP2B2, ATXN7L1, BATF, BCL2, BIN1, BRCA2, C2CD2, CAPRIN1, CBFA2T2, CDC45, CEACAM5,
CEP83, CIB2, CNPY2, CORIN, CPNE6, CRELD1, CRLF2, CROCC, CSNK1A1, DENR, DKC1, DLG3, DNAJC16, DOK2, DOK4, DPY19L2P2, DSG2, DYNC2LI1, E2F4, EEF1D, EIF4E2, ELK1, ERMP1, EXOC3, FAM120A,
FGFR2, FXYD5, GATA3, GOLPH3L, GPATCH8, GYS1, HCG4, HDLBP, HSD17B12, HTRA1, LINC00588, LINC01565, LYRM1, NOP14-AS1, PLPP1, PPIG, PRKAR1A, RARB, SLC27A3, TBC1D31, TIMM9

Set: CPC006 RKO 6H-mesoridazine besylate-10.0
